Organism: Homo sapiens
Source: Harmonizome dataset Carcinogenome Chemical Perturbation Carcinogenicity Signatures
Set type: small molecule perturbation
Association: gene-small molecule perturbation associations by differential expression of gene following small molecule perturbation
Measurement: gene expression by L1000 assay

Increased expression (18):
DDX42, PLCB3, FGFR4, SLC25A14, VAV3, NUCB2, HMOX1, ACAA1, PSMC5, STRADA, HMGCR, MCUR1, EFHC1, ECH1, RAI14, SOAT2, NOSIP, TSPAN15

Decreased expression (10):
CD81, GRWD1, FFAR2, HACD3, TIPARP, CACNB2, RPS5, ADAMTSL3, IL17RA, HSPD1

Gene list: CRCGN015_MCF10A.TP53.M_24H:H07
4-aminostilbene 100.39 um perturbation at 24 h in MCF10A.TP53.M (Carcinogenome)
